# YWHAZ OE human GSE20318 sample 2336

Organism: Homo sapiens
Source: Enrichr library Gene Perturbations from GEO
Set type: genes differentially expressed after knockdown, knockout, mutation or overexpression of the named gene
Resource: http://www.ncbi.nlm.nih.gov/geo/

Up-regulated or higher (324):
ZNF22, TMEM245, HSPA2, KDELR3, SYNGR2, FYTTD1, L3HYPDH, MED21, PXDN, SNHG9, ETNK1, VEGFC, NAP1L2, MAD2L1, CASP7, LOC100509621, FAT4, TM2D2, CAPRIN1, ITGAV, TCEAL3, PCDHB5, NANOS1, NTN4, COLGALT2,
KCTD14, LOC100506761, ASH1L-AS1, CBLN1, ADM, PIAS3, IMMP1L, XTBD1, IL17D, NTS, LOC100505729, SALL1, OLFM3, ARL6IP5, CXADR, CLIC3, CCDC28A, GPR160, RMND1, LOC153546, BBS5, TK1, LOC100510356, RAB11A, WASF3,
PRKAG2-AS1, C6orf147, NIPA1, CFH, TMEM45A, PPM1D, SRPX, SLC35G2, UAP1, MAD2L1BP, THEMIS2, CDK7, SWSAP1, AK3, DCPH1, PRR16, NFE2L2, ADK, ADGRB3, SRSF6, SYNE1, ATP6V1A, NCAPH, PLS1, MLLT11,
LOC283357, ABRACL, NIBAN2, DPYD, DUSP2, PHF10, BAG3, KCNN2, HTRA1, LOC100506748, TP53, MRPS6, ABCD3, SACK1D, DENND5B, POP1, SPHK1, NIPSNAP3A, TIMP2, TCEAL8, MMACHC, PSMD10, CTNNAL1, PAM, NID1,
ALX1, CCNO, TSPYL4, NACAD, PCDH7, MAP2K1, ANKRD46, DANCR, GPM6A, NEDD4, FCRLB, PRMT9, OCEL1, LOC729162, GUCY1B1, GJB2, LOC100506847, CCDC3, EID2B, OXSR1, LOC100287628, GDE1, SNCA, ADD3, GYS1,
PAX9, HMCN1, ERG, PREP, SPIN2B, AGTR1, UBFD1, HPDL, CPVL, IFI30, CCDC102A, SOCS6, GEM, ACYP2, RAB40B, CRYL1, SENP2, RFX5, AMFR, CPED1, C3orf52, FZD7, ARG2, C21orf91, GALC,
PFDN1, PRRC1, CCNE2, CEP44, MARCKSL1, DSC3, MCOLN2, HSPA1B, GPR65, TMEM237, ISG15, GABPA, SMIM3, F8, GTF2B, KCND2, KIF20A, RRAS, NT5DC1, DSP, LANCL1, GPER1, RNF44, NRIP1, HACE1,
TNFSF9, PPP1R14C, AFMID, PTGR1, C10orf95-AS1, MTLN, TNFRSF10D, BAMBI, TM7SF2, DNAJC14, PRICKLE1, USP53, AZIN2, PEX7, FRZB, CDKN1B, NAT1, PLEKHA2, DDHD2, LOC283683, PCYOX1, MIMS2, GRPEL1, COL5A2, C7orf57,
EMB, TFPI, ZSWIM6, LINC00623, SPINDOC, H2AC6, TMEM98, HORMAD1, TP53INP2, SNHG4, LOC100507025, ITM2B, PSMD12, BLOC1S4, SHPRH, DNM3, CEP76, MPHOSPH6, ZNF826P, SOX8, XPO4, PSMB9, LIN28B, MED13, CD302,
TPTEP1, DACH1, WTIP, PCOLCE2, ADORA2B, RSPO3, TSPAN6, PANK3, NCBP2AS2, DAB2, UQCC4, CYB5R4, SLITRK5, FBXO8, CDH10, COL3A1, KHDC1, CLEC2B, LOC100505481, PSMD11, MFSD2B, MIR137HG, LIMCH1, PNRC1, SLC25A43,
ENY2, CHST7, BTN3A2, PPL, OLIG1, EPS8, LOC100507263, NUP160, SPINT2, LINC00472, XK, GNPDA2, SLC25A21, H3-3B, GREB1L, RRAS2, VMA22, LOC100506076, ACOT7, MFN1, PGM3, MRPL18, ATOSA, RRAGD, CTHRC1,
DEPTOR, MOCS3, FSTL5, GRAMD1C, KPNA5, LOC100130705, MARCKS, TCEAL1, RIOK2, RASSF9, IGFBP4, GALNT18, EN1, POPDC1, SLC29A1, TMEM135, ARHGAP17, TBC1D12, FAM117A, KIFBP, CHRNA5, BMP5, PLAAT1, HSF2, ERCC3,
NRBF2, CXXC5, SMS, NIPA2, PAX6, PRUNE1, CNKSR2, CFHR1, RWDD4, PLAC8, SOX4, CITED2, CCND1, APOBEC3B, FAM43B, NDNF, COL4A5, C1orf52, ZNF804A, BEND4, LOC729680, HBEGF, DAP, JUP

Down-regulated or lower (276):
ABCA7, ADAMTS1, ADAP2, AGR2, AIFM2, AKR1C1, ALDH1A1, ALMS1, AMDHD1, AMN1, AMPH, ANG, ANKZF1, AP5Z1, APELA, ARL17B, ARRDC2, ARX, ASAP2, ASS1, ATF4, ATP1B1, ATP6V0E2-AS1, ATP6V1E2, AUTS2,
BCAR3, BHLHE40, BIK, BRD2, C19orf33, CA13, CAV1, CAV2, CBR3, CCDC107, CCDC172, CDC42EP1, CDK18, CDK6, CDPF1, CEBPB, CEBPG, CHAC1, CHD8, CHKB-CPT1B, CNOT12, CNTNAP3, COA6, COCH, COL11A1,
COX19, CSTA, DDIT3, DDIT4, DISP2, DLC1, DNAJC1, DPY19L2P2, DSC1, DSCR8, EDN1, EDNRB, EID3, ELAVL3, ERC2, F2RL2, FAM133A, FAM161B, FAM27C, FAM9C, FBLL1, FLJ45482, FLJ45513, FLRT2, FOXA1,
FTX, GAPDHP62, GARS1, GCG, GCLC, GDF15, GEN1, GFOD1, GLI1, GNAZ, GOLGA6L5P, GOLGA8H, GPAT3, GPC6, GRB10, GSTM1, GSTM2, GTF2H3, GULP1, H19, H2AB3, H4C3, HEXIM2, HNRNPU, HOTAIRM1,
HOXA-AS2, HOXA1, HOXA2, HOXA4, HOXA5, HOXA7, HOXB5, HOXB6, HOXC10, HOXC9, HSD3B7, IER5L, IFITM2, IFITM3, IGFBP3, INHBE, INPP5J, IRF2BP2, IRF2BPL, ISL2, ITGA5, JDP2, KCNJ2, KHDRBS3, KRABD4,
LAMB1, LAMTOR3, LHX4-AS1, LIN28A, LINC00963, LINC01551, LMBR1L, LOC100131564, LOC100132352, LOC100134445, LOC100134822, LOC100272216, LOC100287497, LOC100289333, LOC100506718, LOC100509558, LOC149401, LOC285074, LOC339803, LOC729732, LONP1, LRRC8D, LURAP1L, MAFF, MALAT1,
MARS1, MEST, MFHAS1, MGC24103, MIR100HG, MIR9-2HG, MMP10, MT-ND6, NALF2, NBPF9, NEFH, NEFL, NEFM, NEMP2, NFKBIA, NIBAN1, NPTX2, NR0B1, NR2F2, NRG1, NSUN6, OSBPL6, OSGIN1, P3H4, PABPC1L,
PCK2, PGF, PIM1, PITX2, PLOD2, PMAIP1, PMS2P9, POLI, POMZP3, POTEM, PPP1R16A, PPP1R3E, PRLH, PROCR, PSMD6-AS2, PTPN13, PTPRD, RAB34, RAB39B, RBBP5, RESF1, RGS2, RHEBL1, RNASE4, RNF125,
RPL38, RPS16P5, RPS6KA2, RPS6KA3, RUNDC3B, S100A10, S100A11, SAP30L-AS1, SATB1, SEC16A, SERHL, SESN2, SFI1, SH2D4A, SH3RF3, SIX3, SLAIN1, SLC1A4, SLC38A1, SLC3A2, SLC45A1, SLC7A5, SMIM31, SPANXA1, SPANXC,
SPARCL1, SPRY4, SPRY4-IT1, STAG3, STARD4, STC2, STEAP1B, STEAP2, STGC3, SUZ12P1, TARBP1, TEP1, TES, TFPI2, THAP7, TIMP1, TLE4, TM4SF1, TM4SF18, TMEM268, TMEM44, TMEM47, TMSB4X, TMT1B, TNPO3,
TRIB3, TRIM6, UBXN11, UNC13A, USP43, VGLL3, VLDLR, WASH3P, WNT5A, XBP1, XRCC2, YARS1, ZBTB18, ZCCHC8, ZFP69B, ZNF114, ZNF204P, ZNF37BP, ZNF665, ZNF692, ZNF711, ZNF713, ZNF767P, ZNF827, ZNF844,
ZP3

Study: GSE20318
